Organism: Homo sapiens
Source: CM4AI KOLF21J CRISPRi Gene Perturbation Atlas, Harmonizome

Up-regulated genes (301):
HNF4A, CFAP410, CCDC175, METTL1, TXNRD3, PTH1R, SPINK2, TOR1AIP2, DNAH8, NCR3, CCDC154, CLK2, KLHL35, FAM131C, CDK1, STARD6, FLNB, ATP5MG, RAB20, NTN5, FYTTD1, GABRA2, BHMT, GAK, VTCN1,
EPHA10, ADGRA2, CLRN2, AIFM3, GZMM, ZNF592, TRIM55, SPINK13, GRIN3B, SHISAL1, GTPBP2, WDR64, PARD3B, C2CD4C, GDPGP1, ZNF678, CHAD, BAHCC1, SLC38A8, TBPL2, XAF1, DCDC2B, HLF, KYNU, ADRA1D,
SHCBP1L, VIT, SBF2, SPHK1, RPS10, NPFFR2, GBA3, SYT5, RPL28, CREG2, SDR16C5, ATP5ME, LYVE1, HCCS, REC114, SERPINB11, TGM4, ATP6V0D2, STING1, LRRC15, DCST1, ELAVL4, ADRA2A, PTPN20, B3GNT8,
ALDOB, HPR, CCDC92, CSF1, KCNJ4, GRAP2, HLA-DOB, CLCNKB, TRIM37, ZNF503, FTCDNL1, CLEC4G, C1GALT1C1L, SCGB1A1, GJD4, TPPP3, NOBOX, NOXRED1, GDF6, CLEC7A, BRICD5, HTR6, PKM, HSCB, CTF1,
TENT4B, KCNN2, AMZ1, CCL25, CEACAM8, CFB, CLEC4E, NR3C1, PEAR1, RALGDS, ARSA, KRTAP5-11, PCDH8, CYTH2, PTCRA, FAM162A, IL23A, SCNN1G, SPOCK3, B4GALNT1, CD58, TTC3, SIGLEC7, TTC12, CFAP45,
EPC2, GALR2, SLC25A20, RAB41, HTR1D, CIRBP, EVPL, BARX2, IMPA1, PCDHGA12, SYNJ2BP, H2BW2, SLC28A1, C8orf48, SPDYE21, GOLGA6D, FOXI2, WDR81, ACP4, ANKRD53, BRK1, PCDHA2, ZEB1, HK3, FOXH1,
NFATC2, PIGU, SLC25A44, NDUFB4, SLC25A6, ASCL3, RHOJ, EDDM3B, FBXL16, MYZAP, KRT86, LDHC, RTBDN, SPEF2, PADI2, CAPN9, MAP1LC3C, TMEM171, SAE1, RC3H1, MCHR2, SERPINB8, HTRA2, INSM2, SH3GL3,
WDR97, UGT2B4, RAPGEFL1, CD68, CLDN5, IQCN, KCNMB1, C13orf46, LBP, TIGIT, LRRIQ4, CSAG3, TMEM278, TRPM5, CHTF8, BDKRB1, AHSG, PGAM4, HAL, RPL18, CLPSL1, TRPC7, TMEM151A, GNLY, RGPD5,
TMEM191C, ZAN, LGALS2, HSF1, RASSF2, NBPF26, GBX2, EPN3, CYB561D1, CPA3, TRIM69, PRSS51, SKAP1, CA1, TDRD6, HES2, DNTTIP2, TM4SF19, DUSP13B, ZNF324B, NME5, PCDHAC1, MSI1, TMEM255A, S100A5,
TCF21, PIERCE1, ZNF45, RDH8, ARL4D, CASR, CFAP210, HSF4, COL17A1, SMIM28, CDC123, RNF39, ACTR3C, SMKR1, PGA5, RAN, VWA3A, CFAP73, SPINK4, FAM209A, CCDC13, RAB24, TECTA, HIGD1C, IL11RA,
ECM1, PPP1R2C, PIK3C2G, SOX18, TNFRSF14, ALPG, CLDN2, P2RX6, ATOH8, KLHL10, TNS3, PLA2G2A, CFAP107, IL6, NOAZFP, NFKBIB, TMEM229A, MRLN, ANKRD22, AKR1A1, PABPC1L2A, MARCOL, VWC2L, AMIGO3, C3orf80,
APOA5, RMC1, GORAB, MST1R, DKK2, PDE1B, CHRND, HMGN3, GJB5, RPL3L, RWDD2A, SIM2, CHST14, SAMD10, GPR37L1, GPR61, ENDOU, LLPH, TNFSF15, PATE2, APOBEC3D, FMO3, SYCP1, INTS1, MEOX2,
AJM1

Silenced gene: COQ8A
